# Non-Treated Nt1 Nt2 Vsv GSE136363 1

Organism: Mus musculus
Source: Enrichr library RNAseq Automatic GEO Signatures Mouse
Set type: genes differentially expressed between conditions of a GEO RNA-seq study

Up-regulated or higher (250):
Klhl24 Timp2 Foxm1 Igfbp4 Hpgd Cxcr4 Rgs2 Mcm7 Fads1 Fbxl20 Eid1 Cd300lb Atosa Otulinl Tgfbr2 Mctp1 Wwp1 Lat2 Dcaf8 Fam20c F13a1 Nav2 Appl2 Sort1 Abcc3
Pcp4l1 Pld3 Ighm Tsc22d1 P2rx7 Gnpda1 Fblim1 Engase Klc4 Adi1 Lpl Mt1 Rbl2 Rxra Cd300a Emp1 Socs6 Kdm2b Pdxk Nnt Lrp5 Abca9 Pcyox1 Racgap1 Tecpr1
Gpr146 Gng2 Zfp395 Cd93 Sptssa Dab2 Nceh1 Gsn Hpse Trem2 Cav2 Ap1b1 Ccl6 Agap1 Snx5 Man2a2 Pla2g15 Zmiz1 Kcnj10 Zfp704 Spp1 Sgpp1 Myo1f Dock1 Ypel3 Mxi1
Arl11 Gab1 Atp6v0a1 Ctdsp2 Ncapd2 Selenop Stab1 Rgs10 Gramd1b Marveld1 Tpcn1 Zfp36l1 Gna12 Dtx4 Rcbtb2 Aldh2 Sord Sesn1 Slc9a9 Acox3 Rnf150 Top2a Plxnc1 Man1c1 Pacs1
Antxr2 Gpnmb Maged1 Syngr1 Slc43a2 Nlrp1b St6gal1 Cd84 Mknk2 Lsp1 Glul Hadh Serpinb6a Daglb Dhrs3 Dnase2a Cebpa Ptafr Gm2a Lhfpl2 Ncapg2 Tbc1d4 Mbp Bckdha Kif3a
Slc46a3 Rragd Hs2st1 Fuca2 Ptprs Sgsh Lpar6 Entpd1 Il6st Aplp2 Aph1c Paqr7 Smim14 Parvg Trim47 Tpra1 Tcp11l2 Camk1 Mtss1 Nav1 Arhgap45 Aldh9a1 Zfp36l2 Tceal9 Ivns1abp
Reps2 Arap3 Ccna2 Fam234a Dusp7 Ncoa4 N4bp2l1 Pam Prc1 Slc45a4 Trf Clec7a S100a4 Ptgs1 Atp1a3 Cerk Gyg1 Zdhhc14 Stmn1 Creg1 Hdac5 Ifngr1 Laptm5 Slc40a1 Gtf2i
Plxdc2 Mxd4 Slc17a5 Mrc1 Csf2rb2 Arhgap18 Ldlrad3 Alox5ap Plxnd1 Mef2c Galc Kank2 Dennd4c Arhgap19 Hfe Sft2d2 Psap Slc37a2 Tbxas1 S1pr1 Eef2k Abca2 Slc26a11 Ctsd Nrp1
Sidt2 Sh3pxd2a Colec12 Alcam Pclaf Bhlhe41 Snx9 Rnasel Rnf144b Lrp6 Anpep Cyp27a1 Itgb5 Man2b1 Hal Nfam1 Bnip3l Atp6v0d2 Igf1 Arl4c Lipa Mdh1 Bcl2l11 Cd9 Ank
Rassf3 Gas6 Ctns Cadm1 Atp13a3 Ulk1 Pmp22 Irf2bp2 Raph1 Rab11fip5 Serinc3 Ulk2 Niban1 Gga2 Ints6l Csf1r Cat Tfrc Pnpla7 Nbr1 Ccpg1 Rnase4 Abcb1b Emb

Down-regulated or lower (250):
Pik3r5, Sipa1l1, Aars1, Ms4a6b, Fcrl5, Gm12250, Icam1, Fpr2, Slfn2, Igtp, Pitpnc1, Ldlr, Usp18, Dbnl, Ptprm, Ifi203, Trex1, Il18bp, Junb, Tlr1, Klf6, Tes, Gbp5, Sema4c, Usp25,
Tor1aip1, Oas1g, Gch1, Sp140, Itgal, Samhd1, Spn, Psme2, Glrx, Lcp2, Cyfip1, Ell2, Cflar, Hk3, Iigp1, Slc31a2, Tapbp, Irak2, Parp11, Phf11d, Ccl2, Cd274, Saa3, Gramd1a, Samsn1,
Trafd1, Ifi204, Slfn8, Sez6l2, Inpp5b, Gbp3, Slc13a3, Fgl2, Ccl5, Ly6e, Idi1, Ccdc86, Ifi209, Acsl5, Ms4a6c, Oasl1, Actb, Fpr1, Rigi, Sos1, Rsad2, Fcgr1, Gbp6, Ifit3, Ifi35,
Xaf1, Slamf7, Cd300e, Ehd1, Isg20, Dnaja1, Uba7, Il4ra, Oas2, H2-T23, Pnpt1, Ccl7, Oasl2, Nfkbia, Ms4a4c, Ca13, Rgl1, Plek, Aoah, Gm10053, Mmp13, Dtx2, Milr1, Ly6a, Tank,
Dhx58, Psme1, Slc11a2, Parp9, Chmp4b, Rtp4, Ifit3b, Acod1, Sp100, Slco3a1, Irgm1, Ifit1, Siglece, Tap1, Marcksl1, Stk40, Slamf9, Samd9l, Gbp7, Socs3, Batf2, Slc15a3, Tor3a, Marco, H2-Q4,
Mmp14, Irak3, Nt5c3, Ube2l6, Cmpk2, Herc6, Ets2, Slfn1, Zc3h12a, Pxk, Rasa4, Hck, Itga5, Sp110, Igf2bp2, Ogfr, Tnf, Clec4e, Ifi44, Vasp, Treml2, Fcgr4, Slc7a8, Lgals3bp, Slc25a22,
Ifi205, Emilin2, Naa25, Cfb, Helz2, Daxx, Bst2, Arhgap27, Tspan3, Psmb10, Tgtp2, Ist1, Trim30d, Parp12, Slfn4, Tagap, Ms4a6d, St7, Tpst1, Tpm4, Gbp2, Sod2, Dusp1, H2-T22, Il1rn,
Cyp51, Plagl2, Ass1, Mx2, Cd38, Rapgef2, Msr1, Cep83, C3, Sell, Stat2, Tnip3, Serpina3g, Pde4b, Mvp, Irgm2, Mx1, Ifit2, Ifi202b, Casp1, Lgals9, Parp10, Irf7, Oas3, Zbp1,
Ifih1, Epsti1, Pkp4, Psmb8, Pgap2, Mthfr, Cyrib, Lox, Bcl3, Phf11b, Coa5, Pml, Slc28a2, Cp, Nlrc5, Fdps, Ikbke, Eif4g2, Tnip1, Oas1a, Cd72, Rnf114, Adgrg6, Stat1, Vmp1,
Tent4a, Cd55, Cxcl10, Usb1, Trib1, Tmem132a, Serp1, Nfkbiz, Ctsc, Themis2, Mov10, Pnp, Phf11a, Ifit1bl1, Bst1, Mthfd2, Isg15, Ifi211, Dck, Ifi47, Lyn, Ccl3, Pim1, Ccl4, Lacc1

Study: GSE136363
